LJP005 HEPG2 24H-PD-184352-10
Homo sapiens, Enrichr library LINCS L1000 Chem Pert

Set type: genes differentially expressed after treatment with a drug or compound
Resource: https://clue.io/

Up-regulated or higher (142):
ABAT ABCA5 ABHD4 ACAA1 ACSF2 ACSL1 ADH6 AKR1C1 AKR1C2 AKR1C3 ALAD ALDH3A2 ALDH5A1 ALDH6A1 ALDOB ANG APOC3 APOE ARMCX3 BDH2 BEX3 BLNK BLVRB C14orf132 C1orf115
C5 CA2 CAT CCNG2 CDKN1C CES1 CFB CHN2 CIDEB COBL COBLL1 CPB1 CPS1 CSTA CXCL12 CYB5A DACH1 DAG1 DEFB1 DHCR24 DHCR7 DMXL1 EBP EEIG1 EFS
EPB41L4B EPHX1 FADS1 FADS2 FAM117A FOXO4 FTH1 FZD5 GATM GDPD5 GLUL GOLGA8H GPRC5B GSTA1 GSTA4 HDAC6 HLA-B HLA-DQA1 HMGCS1 HMGCS2 HMOX1 HSDL2 ID2 IL17RB KNG1
LIMCH1 LMO2 LY75 MAF MAP2K6 MEGF9 MINDY1 MME MPC1 MSMO1 MTSS1 MVP MYO10 NCOA4 NDFIP1 NDRG2 NFIL3 NFKBIA NNT PAH PBLD PCK1 PDCD4 PDE4DIP PDGFD
PECR PHGDH PHYH PIK3R1 PLEKHB1 PLPP3 PSMB8 PYCARD RASGRP3 RETREG1 SC5D SCD SCGB2A1 SCNN1A SEL1L3 SEMA5A SERPINA3 SERPINA5 SESN1 SGK1 SH3BGRL SH3YL1 SHTN1 SLC25A20 SLC27A2
SNHG32 SNN SPG11 ST6GALNAC2 STXBP1 SYNE2 TM7SF2 TMSB15A TMT1A TNS3 TPD52L1 TSKU UBE2L6 VAT1 WWOX YPEL5 ZNF91

Down-regulated or lower (110):
POSTN, EMP1, PHLDA2, MAFF, RRM2, SLC25A32, DUSP6, ALDOA, LIF, COL3A1, SNRPE, HOPX, ODC1, KRT18, IER3, ICAM1, UPP1, LGALS3, INPP1, PLOD2, SQOR, HBEGF, AKAP12, NME1, FXYD5,
EFNB2, SRM, AREG, SOX4, PHLDA1, FILIP1L, CCN1, TM4SF1, COL1A1, HES1, FHL2, GLIPR1, ELK3, COL6A3, VCAN, ENC1, MAK16, MMP9, SFN, NOP56, PLAT, EBNA1BP2, EGR3, TSPAN5, ANXA3,
FAT1, MLLT11, SPRY1, PFKP, HSPA13, HSP90B1, PDLIM3, FAM216A, SERPINE1, IGL, NETO2, C1QBP, UBE2S, F2RL1, MYC, LGALS8, SPTBN1, PNP, LAMP5, SLC16A3, ITGA6, BMP4, TNC, DHRS2, DPH2,
STEAP1, IGFBP4, CD58, CEMIP2, FOSL1, GTPBP4, CCN2, BCHE, PNO1, EPHA2, ADM, TFPI, COL1A2, IFRD2, RGS4, PUS7, KRT19, THBS2, THBS1, SLC35G2, TNFRSF12A, MYCBP, GLRX, IGHM, DUSP5,
SMURF2, SPARC, LPAR6, UCHL3, EGR1, IFI16, ITGB5, NOP16, TGFBR2, MICAL2
